Organism: Homo sapiens
Source: Harmonizome dataset CMAP Signatures of Differentially Expressed Genes for Small Molecules
Set type: small molecule perturbation
Association: gene-small molecule associations by differential expression of gene following small molecule perturbation
Measurement: gene expression by microarray

Increased expression (97):
ACAN ADAP1 ADCY3 AHR ANKRD40 AQP3 AQP8 ATP2A3 AZGP1 BCLAF1 C1orf159 CASP1 CD5 CDC42BPA CGA CIDEB CLIC4 CNP CNTFR DLK2 DMBT1 DXO ECE1 EFNB3 ENPP1
ERCC4 ESR1 F5 FAABTP GADD45B GLB1L GNA11 GP9 GRIK5 GRK2 GUF1 ILRUN JAM2 KCNQ3 KLRD1 KRT1 L3MBTL1 LINC00216 LMBR1L LUZP4 MAPK10 MBD3 MEFV MNT MS4A6A
MTRR MZF1 NBAS NF1 NFAT5 NPPA NR4A1 NR4A3 NUP42 OR10H3 OR3A3 OR7E156P OSBPL10 PARG PDPR PIK3IP1 PIN1 PKD2L1 POFUT2 PPIL2 PPP1R17 PPP2R1B PRDM14 PRDM2 PRSS53
PTGDR2 PYCR3 RAB3D RDH8 RPL10 RPS2 RSPH6A SCML1 SH3BP2 SLA SLC17A4 SLC67A1-AS SMAD3 SPTLC2 STX12 TANC2 THBS3 TOLLIP UBE2I UBE4B UBOX5 WWTR1

Decreased expression (100):
- ACSF2 (acyl-CoA synthetase family member 2)
- ADORA3 (adenosine A3 receptor)
- ARSF (arylsulfatase F)
- ATF7IP2 (activating transcription factor 7 interacting protein 2)
- ATP4A (ATPase H+/K+ transporting subunit alpha)
- BEAN1 (brain expressed associated with NEDD4 1)
- BTNL2 (butyrophilin like 2)
- C19orf73 (chromosome 19 open reading frame 73)
- CA6 (carbonic anhydrase 6)
- CAMKMT (calmodulin-lysine N-methyltransferase)
- CBX7 (chromobox 7)
- CDH17 (cadherin 17)
- CDK5 (cyclin dependent kinase 5)
- CFAP70 (cilia and flagella associated protein 70)
- CLEC1B (C-type lectin domain family 1 member B)
- CLPB (ClpB family mitochondrial disaggregase)
- CRYGB (crystallin gamma B)
- CSF1R (colony stimulating factor 1 receptor)
- CYP2B7P (cytochrome P450 family 2 subfamily B member 7, pseudogene)
- DGAT1 (diacylglycerol O-acyltransferase 1)
- DSCAM (DS cell adhesion molecule)
- DYRK3 (dual specificity tyrosine phosphorylation regulated kinase 3)
- EDC4 (enhancer of mRNA decapping 4)
- EN2 (engrailed homeobox 2)
- ERO1A (endoplasmic reticulum oxidoreductase 1 alpha)
- EVPL (envoplakin)
- F2 (coagulation factor II, thrombin)
- FAM76A (family with sequence similarity 76 member A)
- FOXC1 (forkhead box C1)
- GLRA2 (glycine receptor alpha 2)
- GMIP (GEM interacting protein)
- GSDMD (gasdermin D)
- H3C11 (H3 clustered histone 11)
- HPN (hepsin)
- HS3ST3B1 (heparan sulfate-glucosamine 3-sulfotransferase 3B1)
- IGKV1D-13 (immunoglobulin kappa variable 1D-13)
- KIR2DL5A (killer cell immunoglobulin like receptor, two Ig domains and long cytoplasmic tail 5A)
- KIR2DS1 (killer cell immunoglobulin like receptor, two Ig domains and short cytoplasmic tail 1)
- LMTK1 (lemur tail kinase 1)
- MACO1 (macoilin 1)
- MANSC1 (MANSC domain containing 1)
- MEPE (matrix extracellular phosphoglycoprotein)
- MFSD12 (major facilitator superfamily domain containing 12)
- MINDY1 (MINDY lysine 48 deubiquitinase 1)
- MPPED1 (metallophosphoesterase domain containing 1)
- MST1R (macrophage stimulating 1 receptor)
- MTERF4 (mitochondrial transcription termination factor 4)
- N4BP2L2-IT2 (N4BPL2 intronic transcript 2)
- NABP2 (nucleic acid binding protein 2)
- NDST2 (N-deacetylase and N-sulfotransferase 2)
- NR0B2 (nuclear receptor subfamily 0 group B member 2)
- PCSK7 (proprotein convertase subtilisin/kexin type 7)
- PDE12 (phosphodiesterase 12)
- PFAS (phosphoribosylformylglycinamidine synthase)
- PFKFB1 (6-phosphofructo-2-kinase/fructose-2,6-biphosphatase 1)
- PGM3 (phosphoglucomutase 3)
- PLCXD1 (phosphatidylinositol specific phospholipase C X domain containing 1)
- PLEKHA1 (pleckstrin homology domain containing A1)
- PPL (periplakin)
- PRKCD (protein kinase C delta)
- PRKCE (protein kinase C epsilon)
- PRKRIP1 (PRKR interacting protein 1)
- PRY (PTPN13 like Y-linked)
- PSMB10 (proteasome 20S subunit beta 10)
- PTK6 (protein tyrosine kinase 6)
- RABGEF1 (RAB guanine nucleotide exchange factor 1)
- RAD54L (RAD54 like)
- RAI14 (retinoic acid induced 14)
- RBM22 (RNA binding motif protein 22)
- RBPJL (recombination signal binding protein for immunoglobulin kappa J region like)
- RHOH (ras homolog family member H)
- RRAS (RAS related)
- SAMHD1 (SAM and HD domain containing deoxynucleoside triphosphate triphosphohydrolase 1)
- SETD1A (SET domain containing 1A, histone lysine methyltransferase)
- SIGLEC15 (sialic acid binding Ig like lectin 15)
- SKAP1 (src kinase associated phosphoprotein 1)
- SLC13A4 (solute carrier family 13 member 4)
- SLC4A2 (solute carrier family 4 member 2)
- SLC66A3 (solute carrier family 66 member 3)
- SLC8B1 (solute carrier family 8 member B1)
- SLC9A1 (solute carrier family 9 member A1)
- SNRPF (small nuclear ribonucleoprotein polypeptide F)
- SNX6 (sorting nexin 6)
- STAT5A (signal transducer and activator of transcription 5A)
- TAF1A (TATA-box binding protein associated factor, RNA polymerase I subunit A)
- TAP1 (transporter 1, ATP binding cassette subfamily B member)
- TBXT (T-box transcription factor T)
- TCIRG1 (T cell immune regulator 1, ATPase H+ transporting V0 subunit a3)
- TMEM115 (transmembrane protein 115)
- TMEM176A (transmembrane protein 176A)
- TNFSF13 (TNF superfamily member 13)
- TPCN1 (two pore segment channel 1)
- VPS39 (VPS39 subunit of HOPS complex)
- WDR13 (WD repeat domain 13)
- XYLT2 (xylosyltransferase 2)
- ZFP30 (ZFP30 zinc finger protein)
- ZNF134 (zinc finger protein 134)
- ZNF211 (zinc finger protein 211)
- ZNF266 (zinc finger protein 266)
- ZXDC (ZXD family zinc finger C)

Gene list: novobiocin-342
